Gene set: MCF7 FILGOTINIB 1ΜM 24H
Species: Homo sapiens
Database: Enrichr library Sciplex Drug Perturbation Signatures 2025
Set type: genes differentially expressed after treatment with a drug or compound
Resource: https://jaspar.elixir.no/

Up-regulated or higher (498):
SRSF4, ITGA3, SPTSSB, AFG2A, DPYD, GABPB1, ZNF107, STAT3, SLC52A2, CHURC1, NCAPD2, TUT7, ATXN3, H2AZ1, MYH9, PPDPF, CDC42BPA, TNRC6B, NCAM2, NALF1, SMC3, CARM1, PLXNB2, PYCARD, GOLGB1,
ARPC2, SDC4, ABCC3, SYDE2, MRS2, BRMS1L, IQSEC2, MRPL13, GDF11, POLE, LRP10, CNOT1, GRID1, CHD4, MED12, ARTN, ZNF106, SNRPD3, SLC22A23, POTEF, CNST, MTMR9, CALR, PRSS8, CLIC4,
PACS2, EXT1, RPL29, PTTG1IP, RPL15, HS6ST3, TNRC6C, SYNE2, HP1BP3, GPR137C, TNRC6A, IER2, PUS7L, HIP1, ATMIN, AHCYL1, KRT8, PCDH7, YWHAZ, INSIG1, PCSK1N, TMBIM6, PDE8A, XPR1, FNBP1,
TMEM87B, KMT5B, MARCKS, MTR, UST, SREBF2, MAP3K1, COX6C, ITGAV, PARK7, SRSF9, HEXA, LOC102724023, AHNAK, WBP11, RPS29, LDLR, PLEKHB2, OSBPL10, FOXN3, TPM4, BCL2, ARF1, MDK, NRP1,
FOXA1, ZNF839, BLOC1S1, POLR1B, RAB35, MED13, UBE2H, VMP1, FOXP1, RABGAP1, ZDHHC17, SVIL, UBC, MAL2, SPRED2, PXDN, CREBBP, DCBLD2, FBXW7, CLDN4, GOLGA8B, RPLP0, SCAF11, VCL, RPS8,
PODXL, GET3, PLXDC2, CCNI, RAB10, TMED10, MED13L, CTNND2, SUCO, PGCKA1, TRAF3, GULP1, KDM2A, RPS9, TMEM150C, NAV1, BMPR1B, KIF5B, NFIB, PTPRF, RPS17, SFT2D2, MLEC, EPRS1, GTF3C4,
TRPS1, SLC7A5, RPL19, POGZ, LARS1, EHBP1, PRKCA, CTNNA1, RPS12, ATXN7, MARK2, MPG, RAP1GDS1, ACTR3, PRSS23, STK39, WEE1, NEK7, MALRD1, WNK1, NECTIN1, CENPK, GSK3B, PCED1B, CUEDC1,
CST3, UBN2, EIF5AL1, DYRK1A, UGDH, RPS21, UTP20, STC1, GMPS, RPL37, CLSTN2, CRABP2, CHCHD6, GAB2, ELOVL5, TRIM37, SLMAP, OSGIN2, ADCY9, GAPDH, MIDEAS, STARD10, PCNX1, GNB1, ZBTB38,
HMCN1, CHCHD2, DCTN1, ZNRF1, HS3ST3A1, ILRUN, VPS53, PPA2, RPS27, SELENOF, DIP2A, SERF2, GRB2, IRF2BPL, ATP2A3, PLD3, AREG, MGST1, RACK1, GNS, MBOAT1, MGLL, THOC2, DHCR7, NCOA1,
PLEC, SLC38A1, ANXA4, SCAP, CCNYL1, CHPF, CTNNA3, DNAJC22, TUG1, SCRN1, FIGN, PTMS, TGFBR1, SEC61A1, ERBB4, SNRPB, AOPEP, PRPF40A, MYO6, QSOX1, CEP192, GNL1, NXNL2, MDM2, FKBP4,
MYADM, RPS5, TFF3, CEMIP2, COMMD10, DST, ACTN1, RABGAP1L, KTN1, HSDL2, SPIDR, AKT1, SYTL2, XIAP, DARS1, UBAP2, STAT5B, TPR, WIPI1, ZFAND3, EEF1D, COP1, RPS20, KLHL24, PTPN13,
CADPS2, GLI3, CRY1, HSF1, QRICH1, MAZ, SMYD4, SLC39A6, KIFAP3, PCYOX1, ITPR2, RBM47, VPS13B, LRRC59, SCAI, PAWR, COG4, BTN3A3, ERN1, PPFIA1, CSDE1, TTC3, CYBC1, GRINA, NRG3,
PFN1, KMT2A, GDE1, PACSIN2, SDC1, EEF1A2, RRM2, SKP1, RPS2, CHORDC1, MARK4, IGFBP5, LAMP2, MKLN1, TFF1, RPS3, PTPN12, RPS19, IL27RA, VKORC1, GNAI2, UBA52, KIFBP, LAMTOR1, AVEN,
DGKH, BCAS4, TXNRD1, SPCS1, AGR2, CTSD, CD47, SNRPE, GNAS, CDPF1, PPP3CA, BRD4, KAZN, CBX5, TMEM106C, GLG1, IQGAP1, EGR1, DHX36, MYO1E, CUTA, PPP1CA, PREX1, SLC19A1, RAB11FIP1,
CAPNS1, HIVEP3, RPL35A, RPL18, TELO2, PTK2, GPD2, RILPL1, ATF6, PDIA4, IDH1, POLR1D, ELF2, GIPC1, TARBP1, BCL11B, APLP2, TPT1, FOXO3, NAALADL2, ATP5F1E, GPRC5A, SMARCC2, DDX17, NBPF19,
ZNF675, VCP, SLC10A3, MTHFD1L, PSMC5, ZNF638, RNASEK, FANCL, PTPRG, SGSM2, IFNAR1, LMNA, SINHCAF, COX8A, NUSAP1, DSPP, TPM1, HS2ST1, PPP2R5E, FERMT2, DCUN1D4, ZNF367, HEATR6, PCDHB16, CERT1,
UBA2, PSME4, SRRM2, ZNF331, SLX4IP, SENP7, RPL30, TPBG, SLC12A2, AFF1, ERGIC1, B4GALT1, ENOX2, RPLP1, ARL3, AKAP1, SUSD6, SLC25A25, RAB5A, MRRF, TMCO1, GAN, HEATR5B, EPHA4, RPL23A,
BBX, THADA, RPL13A, DDX42, FAF1, RHOA, TRAPPC9, MACC1, EIF2A, MACROH2A1, SEMA5A, SOX4, EAPP, EEIG2, PTPRK, UBE2R2, USP48, LTAP1, MAP3K20, ECD, VGLL4, OTUD7B, CTSH, PBX1, CCDC47,
WWOX, ZNF217, NDUFS1, MLH3, RPL14, PPIB, NSD2, RSRC1, SMG6, NEBL, TUFT1, ABLIM1, ATP2B1, NR2F6, SLC25A21, ZNF652, CALM2, HSPA9, ERRFI1, HSD17B10, BCAS3, MBOAT2, FUT8, KPNB1, CCNB1,
SF3B3, SMIM14, VPS72, TMEM267, CHMP1A, H3-3B, TFDP2, SNX6, LRRFIP1, RHPN2, FTH1, NRIP1, SORCS1, ARL6IP1, APPL2, RSL1D1, KIAA1191, NUCKS1, RSL24D1, MORF4L1, TPD52, N4BP2, NF1

Down-regulated or lower (498):
TRIM25 SRGAP1 MAP4 USP3 PATJ KLHL5 ARFGEF1 CELSR2 ASCC3 PARD3B POM121C HLTF HIPK2 DNAJC5 TXN2 PRKAR1A SORT1 PRRC2C SIPA1L1 PIP5K1A PTBP2 KHDC4 ARMC9 APPBP2 IFI6
ARID4B CRK TFAP2C TET2 FBXL4 MARK3 TUBA1B THOC7 NSD1 MCU NFATC2 PLCB1 BICDL1 CXXC5 CPA6 NHS USP9X SLC9A1 KCNK1 DLGAP3 PRKDC ATAD2B PFKP UVRAG ADNP
JAK2 PPP1R13B CCSER1 TRPM7 EIF3I FARS2 TOM1L2 EIF4G1 MACROD2 UBE2D3 FBXL20 GDNF TIAL1 RFWD3 CD24 CDK6 EXOC6B RPS6 FCHSD2 DPP8 SH3BGRL CDH15 LARP4B LEMD2 COL18A1
TOMM20 UNK MAP3K2 ATP9A NDFIP1 HBP1 NPAS3 GPBP1 RBM4 RIGI PSPC1 RGS6 SCD CBR4 UBE3A AHI1 FZR1 MACF1 NGLY1 MSI2 ELAPOR1 IL17RA TJP2 NCOR2 UBB
PPP2R2A ANKRD11 CAMK1D TCF25 RPL36A SCUBE2 PAPOLA MSL2 UTRN SYNGAP1 TCF12 HAX1 SRRM1 ATRX ZMYM2 GALNT10 CYB5B TATDN1 LARP1 INTS6 SOS1 PGK1 DTNB THSD4 OLA1
SULF2 ATAD2 ESR1 SOD2 S100A11 SLC24A3 PTGES2 MYOF PTPN14 CCNT1 BDP1 DLG1 ATP2A2 CHD1 TEX10 PUM2 RNF130 BRIP1 MARCHF6 GTF3C1 NSMCE2 CHST15 CSE1L EP400 LMBR1
SLC29A2 PARD3 NAP1L4 AIFM1 MDGA2 SCCPDH GPBP1L1 LRCH3 MROH1 COPE PPP2R2D AKIRIN2 RPS25 TTLL10 TUBD1 STRBP CCT6A XPO1 PRR11 KRT18 UBE3C RHOD ATP5MG PPP6R2 TRIM56
PITPNC1 LLGL2 FANCM MAST4 KDM4C CHLSN PTPN11 TET3 MAP7 APP TCERG1 NIBAN2 BIRC6 LRBA NCOA2 GMDS GPC6 HNRNPUL1 DOCK1 ARHGEF12 ST7L TANC2 ANKS1A NR2C1 CCT2
HSPB1 MYBL1 MOB1A JAK1 PMEPA1 EFTUD2 HNRNPLL SATB2 ERBIN LMX1B MAPK9 MRFAP1 SHMT1 LIN7A DCPH1 TENT2 USP37 SUPT20H UCHL5 MYH14 INPP4B SETD5 ELP2 CSNK2A2 CUX1
TMED9 TENM3 VWA8 AKAP10 TNK2 RRBP1 GSE1 SHLD2 ACTG1 SLC6A4 ECPAS SIPA1L3 NRBP1 SNTB2 ERH GREB1 COL4A5 LGALS12 RAD51B PARP14 CRTC3 SMURF2 PSMD5 RMND5B NBEAL1
NDUFS4 BPTF RBM14-RBM4 ASH1L GTF2I SPNS1 EPS15L1 NCOA3 LIMA1 MFSD11 HMGB1 EZR USP32 PCBP2 PBX3 CFDP1 TMEM132A GATA3 MAP4K3 NHERF1 ADGRV1 RAD9A SLC38A9 SERBP1 TRERF1
SPOP PAFAH1B1 PALS1 SSB PARD6B IVD KDM4B NVL CD58 CAPRIN1 PACS1 BTBD9 XRCC6 HDGFL3 DYNC1H1 BMPR2 CD46 RNF4 RASGRP1 SLC4A7 RAPGEF1 ZNF609 SSR2 MTDH ELOF1
KCMF1 GPATCH8 PTPN3 HSCB AHCYL2 SMG1 CLOCK SKA2 MLLT3 ADIPOR2 PPP2R5A CFAP97D1 CHD3 WDR33 E2F3 SHROOM2 IDH2 PLK2 CDK5RAP2 DCAF7 EPB41L2 NARS2 PPM1G BSG DTWD2
FGF13 INTS8 ARL15 MECOM WRN NIPBL ZC3H7A CHFR HACD2 STX8 ADAMTS19 PMM2 USP34 SRPK1 GEMIN5 ZIC1 CBX1 URGCP RPS6KB1 SACK1B RAPH1 MCM10 KRT19 LRCH1 ANKLE2
CC2D1A ACVR1 APOD NCOA6 WAC SMAD3 NCKAP1 TAF3 MCCC2 ACBD6 ATP6V0A2 PCBP3 ERC2 GLRA3 LDLRAD3 LRPPRC DNAJC1 EIF3B IFITM3 TAC4 USP33 MYO5A NECTIN2 NRCAM DAND5
FREM2 DHX32 ARHGAP26 SARS2 EVL SPATS2 DCDC2 PABPC1 RAB11FIP3 SPICE1 PHLDA3 GRHL2 DUSP16 BCL9L MRTFB HERC1 PHF12 GON4L PFKL RPL21 PKP4 BZW2 OGA PAXIP1 TASP1
CSTPP1 BMPR1A FANCC MRPL30 SUMF1 RPL32 TNRC18 COIL APTX ATP6V0E1 CDC42BPB RPL9 ZMYND8 AK1 HDLBP SIN3A TMCC1 SEMA3C USP4 TMSB4X CYRIB BRCA1 CLTC TBL1XR1 PAN3
SLTM NPC2 ZSWIM6 JMJD1C CA8 SCAF8 VPS54 RPRD2 SAP18 ADIPOR1 SENP6 RUNX1 PRMT2 CA4 ATF7IP TMEM184B DDX6 DHX15 HNRNPA2B1 RPL31 SLC25A29 RDX RNGTT NT5DC1 ZFP90
CUL3 ZDHHC12 CD9 ADCY1 PTPRA SPATS2L CYP20A1 CELSR1 PTRH2 CYFIP1 APBB2 LRMDA FAM120B NUDT5 BRWD1 RHOBTB3 EIF4B PCCA RNF213 IMMP2L PIGL NUP210 R3HDM2 WWP1 IWS1
CALCR TACC1 CADM1 JARID2 EMP2 ZHX2 RPL36 TMEM164 DIDO1 CCZ1B KDM5B TMEM65 SON LETMD1 EPB41L5 CGN PDS5A PMS2 CAMKMT TMEM192 KIF13A SETD3 XBP1
